# Hexylresorcinol_HepG2/C3A

Organism: Homo sapiens
Source: Harmonizome dataset Tahoe Therapeutics Tahoe 100M Perturbation Atlas
Set type: drug perturbation
Association: gene-drug perturbation associations by differential expression of gene following drug perturbation
Measurement: gene expression by RNA-seq

Hexylresorcinol perturbation in HepG2/C3A cell line (Tahoe Therapeutics)

Increased expression (100):
- IGF2 (insulin like growth factor 2)
- AKAP12 (A-kinase anchoring protein 12)
- GAPDH (glyceraldehyde-3-phosphate dehydrogenase)
- MT2A (metallothionein 2A)
- TIMP1 (TIMP metallopeptidase inhibitor 1)
- ITGA2 (integrin subunit alpha 2)
- SVIL (supervillin)
- SERPINA1 (serpin family A member 1)
- NDRG1 (N-myc downstream regulated 1)
- TNS1 (tensin 1)
- RPS12 (ribosomal protein S12)
- RPL37A (ribosomal protein L37a)
- ENO1 (enolase 1)
- FERMT1 (FERM domain containing kindlin 1)
- PITPNC1 (phosphatidylinositol transfer protein cytoplasmic 1)
- IGFBP1 (insulin like growth factor binding protein 1)
- SLC2A3 (solute carrier family 2 member 3)
- TGFBI (transforming growth factor beta induced)
- RUNX1 (RUNX family transcription factor 1)
- RNASET2 (ribonuclease T2)
- ENKUR (enkurin, TRPC channel interacting protein)
- ZMYND8 (zinc finger MYND-type containing 8)
- PDGFB (platelet derived growth factor subunit B)
- TMSB10 (thymosin beta 10)
- LOC112694756 (uncharaterized LOC112694756)
- RPLP1 (ribosomal protein lateral stalk subunit P1)
- PRAG1 (PEAK1 related, kinase-activating pseudokinase 1)
- PFKFB3 (6-phosphofructo-2-kinase/fructose-2,6-biphosphatase 3)
- EGR1 (early growth response 1)
- RPL31 (ribosomal protein L31)
- RPS3 (ribosomal protein S3)
- RPS29 (ribosomal protein S29)
- ARFGEF3 (ARFGEF family member 3)
- H1-0 (H1.0 linker histone)
- RPS24 (ribosomal protein S24)
- PTTG1IP (PTTG1 interacting protein)
- RAI14 (retinoic acid induced 14)
- ZFP36L2 (ZFP36 like 2 zinc finger CCCH-type)
- RPS25 (ribosomal protein S25)
- GRB10 (growth factor receptor bound protein 10)
- ERO1A (endoplasmic reticulum oxidoreductase 1 alpha)
- FLNB (filamin B)
- MCL1 (MCL1 apoptosis regulator, BCL2 family member)
- RPL37 (ribosomal protein L37)
- FTH1 (ferritin heavy chain 1)
- DUSP6 (dual specificity phosphatase 6)
- PGK1 (phosphoglycerate kinase 1)
- IFI6 (interferon alpha inducible protein 6)
- RPS20 (ribosomal protein S20)
- FAM13A (family with sequence similarity 13 member A)
- RACK1 (receptor for activated C kinase 1)
- BHLHE40 (basic helix-loop-helix family member e40)
- DOCK5 (dedicator of cytokinesis 5)
- RPL26 (ribosomal protein L26)
- CRLS1 (cardiolipin synthase 1)
- BNIP3 (BCL2 interacting protein 3)
- POTEF (POTE ankyrin domain family member F)
- OAS3 (2'-5'-oligoadenylate synthetase 3)
- RPL17-C18orf32 (RPL17-C18orf32 readthrough)
- PHLDA1 (pleckstrin homology like domain family A member 1)
- DDIT4 (DNA damage inducible transcript 4)
- RAB3B (RAB3B, member RAS oncogene family)
- S100A10 (S100 calcium binding protein A10)
- RCAN3 (regulator of calcineurin 3)
- RELL1 (RELT like 1)
- EIF1 (eukaryotic translation initiation factor 1)
- BMERB1 (bMERB domain containing 1)
- RPL36A (ribosomal protein L36a)
- IGFBP3 (insulin like growth factor binding protein 3)
- ARHGAP21 (Rho GTPase activating protein 21)
- CLTB (clathrin light chain B)
- RTN4 (reticulon 4)
- RPS2 (ribosomal protein S2)
- KPNA7 (karyopherin subunit alpha 7)
- RHOB (ras homolog family member B)
- FOSB (FosB proto-oncogene, AP-1 transcription factor subunit)
- DSPP (dentin sialophosphoprotein)
- RPL9 (ribosomal protein L9)
- IFITM1 (interferon induced transmembrane protein 1)
- PTPRF (protein tyrosine phosphatase receptor type F)
- ESYT2 (extended synaptotagmin 2)
- RPS17 (ribosomal protein S17)
- BCAR3 (BCAR3 adaptor protein, NSP family member)
- OPTN (optineurin)
- SLC2A1 (solute carrier family 2 member 1)
- SLF2 (SMC5/6 complex localization factor 2)
- CNOT8 (CCR4-NOT transcription complex subunit 8)
- ANGPTL2 (angiopoietin like 2)
- SPSB1 (splA/ryanodine receptor domain and SOCS box containing 1)
- RPS19 (ribosomal protein S19)
- RPL23 (ribosomal protein L23)
- DNAH5 (dynein axonemal heavy chain 5)
- RPS27 (ribosomal protein S27)
- UBC (ubiquitin C)
- PLCXD1 (phosphatidylinositol specific phospholipase C X domain containing 1)
- RPL7A (ribosomal protein L7a)
- CDHR2 (cadherin related family member 2)
- CYP24A1 (cytochrome P450 family 24 subfamily A member 1)
- MYADM (myeloid associated differentiation marker)
- RPL36 (ribosomal protein L36)

Decreased expression (100):
APOB PDLIM5 FNDC3B ROBO1 FBF1 LRMDA PTPRM GMDS HSP90B1 ACSL4 ERRFI1 A2M PLCB1 ZFAND3 RBM39 EPS8 TRIM26 EML4 PTPRK HSPA5 MAN1A1 PTCHD4 FN1 DSCAM SCD
INTS6 FMNL2 HSP90AA1 DLC1 SESTD1 DENND4A RERE MDM2 DST ITIH2 STAU1 AHSG SOD2 ARIH1 SAMD4A LCOR AFDN TMEM123 NEDD4L TFPI VCL NFAT5 CAMTA1 AHR MKLN1
CANX PEG3 ADGRG6 RALGAPA2 ZBTB20 IGF2BP2 SERPINE1 ATXN1 MBNL2 CLIC4 HNRNPA2B1 EXT1 HSPD1 NIPBL MAP4K4 SOX5 QKI ZEB1 ANKRD17 CNKSR3 KIF21A IGF1R HDLBP BIRC6 RPS6KA3
EPB41L2 PSME4 USP34 ITGAV MAGI2 TRIO LPP PTPRN2 CAPZB TRIP12 KMT2E TCF12 CRIM1 PARD3 LARP4B NRIP1 OLA1 STK17A STRN3 PUM2 SCN9A CPE GNAS PCBP2 ITPR2
